# Differential Jagged1 Dental Pulp GSE94989 1

Organism: Homo sapiens
Source: Enrichr library RNAseq Automatic GEO Signatures Human
Set type: genes differentially expressed between conditions of a GEO RNA-seq study

Up-regulated or higher (250):
KIF26B, SLC1A4, PLEKHG4B, TAP1, FOXS1, LYST, PGF, JADE3, HEY1, BRD4, FHL3, SDC2, PCK2, ANKRD1, CDH13, CDKN2B, PPP1R14A, SEPTIN11, KIAA1549L, FOXK1, GBX2, PMP22, ANGPT2, TSKU, SPATA18,
TARS1, SLC6A9, GARS1, KIRREL1, RCL1, MTUS1, MID1IP1, PLD1, EPAS1, EDNRA, GRIP2, PRMT2IP, SIK1, HERPUD1, AGT, MICALL2, CREB3L1, KRT18, DMD, CEBPG, DYRK2, TGFB3, PLEKHG2, PXK, CRISPLD2,
KLF10, UNC5B, JAK2, MAFK, HEY2, STK24, NTN4, IFI16, KLF7, GAB1, TEK, FHOD1, NID2, ZCCHC24, ST6GALNAC4, ZHX2, HTRA3, THY1, FBN1, MOCS1, ADM2, TNS3, ZEB2, POLD4, KAZN,
APOL6, RP11-443P15.2, SEMA4C, OLFM2, ANK1, WARS1, INAFM1, TMEM268, ATXN1, IFNGR1, SLC1A5, MED14, ARL4C, ICOSLG, NMUR1, PCBP3, MRTFA, APOL2, KIAA0930, ARHGEF2, COL6A1, EFNB1, RASA3, BMP1, ARHGEF6,
SERPINA3, DYNC1LI1, HES4, ERMN, RP11-693N9.2, NREP, ZNF423, MYC, FMOD, MKNK2, CHRDL2, PXDNL, CARS1, KCNE4, YARS1, GLIPR2, KSR1, SH2B2, NPTXR, KRT7, ENOX1, ST3GAL2, CD59, GSR, TBC1D10A,
SLC3A2, PRKG1, DAAM1, KIAA1755, SMAD3, ITGB3, CXXC5, PREB, XAF1, SPHK1, SHMT2, EIF4EBP1, ARHGAP35, LAMB3, ITGA1, APOL1, RTP4, FTSJ1, AARS1, S100A3, DSTN, SAMD9L, JAG1, THBS3, ZNF469,
PHGDH, COL3A1, ARHGEF17, IRF1, PYGB, COL5A3, NID1, CYGB, SGPL1, ARHGAP31, NAV1, AKNA, IGDCC4, NOTCH1, PPEF1, IL1R1, PYCR1, ZFPM1, HES1, NPC2, RAB39B, BHLHE40, LACC1, FRMD6, MTHFD2,
IL1RAP, TFPI, LAMB1, CDC42EP1, KIFAP3, TPST2, ACVR1, COL6A3, SH3KBP1, TRIB3, LAMA4, TGFB1, BTN3A1, TAP2, VSTM4, BLMH, COL5A1, SNAI2, HIVEP1, ANO6, FRMD8, CH507-9B2.1, TNS1, ADAMTS12, PRSS23,
IL15, SAT1, PRAG1, ARHGAP24, AKR1B10, IL15RA, NOTCH3, OLFML2B, SUSD6, CCDC102B, SHFL, KCNK6, SLC15A4, CPQ, BAHCC1, HEYL, NCOA7, FMNL3, NR1D1, DDIT3, BMPER, TSPAN9, BMP8B, MB21D2, GPM6B,
G0S2, MLPH, UBR2, EBF1, SARS1, TENM4, ENPP2, TRIM22, CYB561, COL7A1, TRIB2, LRP4, SESN2, ALDH1L2, LDLRAD3, CYP1B1, PDGFRB, LAMC1, COL4A1, BOC, GLIS3, CDKL5, NCOR2, SORBS3, FOXF2

Down-regulated or lower (250):
ABCA3, ABHD17C, ACSL4, ALCAM, ANKRD13A, ANKRD29, ANXA3, AOX1, AP1S2, APPL2, ARHGAP29, ASF1B, ATAD2, ATP6V0E2, ATP8B1, B3GALT2, BAG2, BAMBI, BARD1, BDNF, BMAL2, BMP6, C1orf21, CABLES1, CACNA1C,
CACNG4, CADM1, CALM2, CAMK1D, CAVIN2, CCBE1, CDC6, CDK14, CDT1, CELF5, CELSR2, CENPU, CHAF1A, CITED2, CNTN3, COL13A1, CRIM1, CSRP1, DAG1, DCK, DDAH1, DHFR, DHRS7, DIAPH1, DOCK4,
DSN1, DTL, E2F1, E2F2, EHD1, EHD4, ELL2, EPB41, EPG5, ETS2, ETV1, EXO1, EXOC6, EZR, FAM111A, FAM111B, FANCI, FANCL, FAT4, FCMR, FEN1, FGF5, FHL2, FHOD3, FIP1L1,
FIRRM, FLOT2, FRMD5, FST, FUCA1, FZD6, GCNT1, GDNF, GINS2, GIT2, GLIPR1, GLO1, GLRB, GPR37, GRAMD2B, GTF2IP4, HAT1, HELLS, HMGB2, HPS3, HSPA2, IGF2, ITGA6, JADE2, JPT2,
KANK1, KCNMA1, KCTD12, KIRREL3, KRT19, KRTAP1-5, KRTAP2-3, LAMA3, LDAF1, LMO7, LNPK, LPAR1, LRRC8C, MANSC1, MBNL1, MBOAT1, MCM10, MCM2, MCM3, MCM4, MCM5, MCM6, MCM7, MCUB, MET,
MGARP, MGLL, MID1, MMD, MSH2, MT2A, MYBL1, MYEF2, NCAPG2, NCEH1, NECTIN3, NEXN, NLGN1, NLN, NMT2, NOG, NT5E, NTM, OCIAD2, OGFRL1, ORC1, ORC6, OXCT1, OXTR, PAQR4,
PCLAF, PDCD1LG2, PDGFC, PDLIM5, PERP, PIK3CD, PKMYT1, PLA2G15, POLA2, POLE, PPIP5K1, PPP2R3A, PRICKLE1, PRIM2, PRSS12, PSIP1, PTGS1, PTPRF, RAB3B, RAD1, RAD54L, RALGPS2, RANGAP1, RASGRF2, RASSF2,
RASSF7, RBL1, RDH10, RGCC, RGMB, RHNO1, RP11-903H12.5, RPA1, RPS6KA6, SAMD10, SAMD4A, SATB2, SCCPDH, SCRN1, SCRN3, SEMA3B, SEMA3C, SERTAD2, SGCD, SH2D4A, SH3BP4, SH3D19, SHMT1, SKP2, SLC11A2,
SLC16A14, SLC16A2, SLC20A1, SLC25A4, SLC35G2, SLC4A4, SMC1A, SMCHD1, SMURF2, SPIN4, SRGN, SRPK1, SSH2, SSX2IP, STMN1, SYNGR2, SYNPO2, SYT11, TCF19, TCF7, TENT5C, TFDP1, TGFBR2, THSD1, TIPARP,
TLN2, TM4SF18, TM7SF3, TMEM106C, TMEM158, TMEM25, TMPO, TMTC1, TMTC4, TNFRSF19, TOR4A, TRAM1, TRIOBP, UBR7, UHRF1, USP53, VEGFC, VPS13A, WDHD1, WDR76, WNT5B, WWC2, ZDHHC2, ZFPM2, ZNF367

Study: GSE94989
